# BRD-K59317601_INK-128_MCF7_24_h_3.33_um

Organism: Homo sapiens
Source: Harmonizome dataset LINCS L1000 CMAP Signatures of Differentially Expressed Genes for Small Molecules
Set type: small molecule perturbation
Association: gene-small molecule associations by differential expression of gene following small molecule perturbation
Measurement: gene expression by L1000 assay

Increased expression (157):
IQGAP1, DARS1, MT1G, MXI1, SCGB1D2, SQSTM1, QPCT, GATA3, SCGB2A1, CTSL, RBPMS, PTEN, CAMK2N1, IL1R1, TGM2, TSC22D3, TRIM33, ALCAM, ORAI3, EIF3D, AGR2, RHOQ, TRIM29, PCMTD2, EXPH5,
PDCD4, DCN, CDK19, ZMYM2, CCNG1, WDR45, CD9, PINK1, GALNT7, CDC50B, EIF4B, ELF3, CRISP3, SVIL, TRIP6, TNFSF10, CDK5RAP3, SLC5A3, FHL2, CD24, POLD4, N4BP2L2, ZKSCAN1, MEIS1, WASL,
CYP1B1, N4BP2L1, GBP2, CFTR, CTSB, ASPN, BIK, TACSTD2, FOXO4, MMP7, SCUBE2, IGBP1, GPR137B, DEPP1, PDZK1IP1, RAI2, PERP, ARL6IP5, HLA-E, ST6GALNAC2, BTG2, MT1X, IRS2, NRIP1, DUSP4,
SH3YL1, LCN2, IMPDH2, OLFM4, APOD, MKRN1, PAWR, SPINK2, CAMLG, TM7SF2, DSP, CD55, MLPH, SPATA20, MTUS1, PALLD, SAMD4A, IRS1, S100A14, PCP4, ERBB2, LAMP2, CCNG2, CCN2, CTSK,
PIK3IP1, GSN, MFAP5, ERBB3, GRN, RRAGD, CLDN3, SLC35E2B, NOP53, TNS3, H2AC25, 1060P11.3, GDF15, IFITM1, KLHL24, ERBB4, TMC5, MYC, CITED2, SLC38A2, DEPTOR, PLAAT3, LGALS8, EGR1, NBR1,
CCDC92, RAP1GAP, TMPRSS2, GPNMB, POLR1D, H2AC6, TPP1, VCL, YPEL5, PPL, HBP1, CTDSP2, SORBS3, RND3, TRIM8, RPL22, WIPI1, PLAU, SNHG32, SCNN1A, MYO6, TFAP2B, TBC1D9, SMAD3, LXN,
KRT7, LETMD1, FOXO3, ANXA4, SYT1, ITGB5, MTA1

Decreased expression (124):
SPINK1, TCTN1, MAGEA6, UBE2S, POLE2, RFC3, CDH2, KRAS, LMNB1, TMSB15A, SELENOW, MAGEA3, S100A9, SDC2, ENO1, NES, SHCBP1, RRM1, SCRG1, ID2, NIBAN1, AK1, SERPINE2, KIF14, GINS2,
POU4F1, PLK1, RAD51C, NQO1, PSME3, SERPINB2, STK17A, PHGDH, ASCL1, JPT1, FABP5, PXMP2, S100A8, JMJD6, SRSF2, COXFA4L2, FABP7, BIRC5, CRLF1, DLK1, ASF1A, CSTA, CIT, POP5, GINS1,
ITM2A, CDC6, COL9A3, SHC1, HMGCS1, BTG3, HEY1, HSPB8, PLCXD1, SPINK5, TUBG1, ATAD2, DHRS2, PBK, HMGCS2, ZWINT, ISOC1, AURKA, MYBL2, CHORDC1, SKP2, CA2, FEN1, GABPB1, MYBL1,
CENPN, DCK, CALR, DKK1, LMO4, CX3CR1, CSRP2, MAGEA12, AUTS2, CHI3L2, TPSAB1, RAB5C, ODC1, MCAM, COPS7A, TNC, PCNA, DDX39A, DDA1, CCNE2, AKR1B10, DTL, SLC7A5, AGT, GPC3,
TAGLN2, ADISSP, APOB, GRWD1, CDK1, CCND3, CCNA2, ASNS, HP, YKT6, SERPINA1, ITGAE, KIF20A, TUBB2A, SPC25, ID3, MYCBP, HAPLN1, HIGD1A, CDCA3, EREG, NTRK2, CDKN3, RRM2
